Organism: Homo sapiens
Source: Harmonizome dataset LINCS L1000 CMAP Signatures of Differentially Expressed Genes for Small Molecules
Set type: small molecule perturbation
Association: gene-small molecule associations by differential expression of gene following small molecule perturbation
Measurement: gene expression by L1000 assay

Increased expression (51):
- 1060P11.3
- ACLY (ATP citrate lyase)
- AKAP7 (A-kinase anchoring protein 7)
- AKR1C3 (aldo-keto reductase family 1 member C3)
- ANXA5 (annexin A5)
- ATP6V1D (ATPase H+ transporting V1 subunit D)
- CLCN3 (Cl-/H+ antiporter 3)
- CST3 (cystatin C)
- CSTA (cystatin A)
- CXCL8 (C-X-C motif chemokine ligand 8)
- CYP1B1 (cytochrome P450 family 1 subfamily B member 1)
- F5 (coagulation factor V)
- FGF13 (fibroblast growth factor 13)
- FUCA1 (alpha-L-fucosidase 1)
- GDF15 (growth differentiation factor 15)
- GLRX (glutaredoxin)
- HMGA1 (high mobility group AT-hook 1)
- HOXC6 (homeobox C6)
- IFI6 (interferon alpha inducible protein 6)
- IRS2 (insulin receptor substrate 2)
- ITGBL1 (integrin subunit beta like 1)
- ITPR3 (inositol 1,4,5-trisphosphate receptor type 3)
- KLF4 (KLF transcription factor 4)
- LTBP3 (latent transforming growth factor beta binding protein 3)
- MAFB (MAF bZIP transcription factor B)
- MAP2K3 (mitogen-activated protein kinase kinase 3)
- MAPK1IP1L (mitogen-activated protein kinase 1 interacting protein 1 like)
- MARCKSL1 (MARCKS like 1)
- NPY (neuropeptide Y)
- NQO1 (NAD(P)H quinone dehydrogenase 1)
- ODC1 (ornithine decarboxylase 1)
- PLCB1 (phospholipase C beta 1)
- PROM1 (prominin 1)
- PTP4A1 (protein tyrosine phosphatase 4A1)
- QPCT (glutaminyl-peptide cyclotransferase)
- RAMP1 (receptor activity modifying protein 1)
- RARRES1 (retinoic acid receptor responder 1)
- S100A9 (S100 calcium binding protein A9)
- SLC1A1 (solute carrier family 1 member 1)
- SLC25A37 (solute carrier family 25 member 37)
- SNHG32 (small nucleolar RNA host gene 32)
- STEAP1 (STEAP family member 1)
- TBC1D4 (TBC1 domain family member 4)
- TCN1 (transcobalamin 1)
- TESC (tescalcin)
- TGFBI (transforming growth factor beta induced)
- TOB1 (transducer of ERBB2, 1)
- TRAPPC3 (trafficking protein particle complex subunit 3)
- TSPAN4 (tetraspanin 4)
- UBE2E3 (ubiquitin conjugating enzyme E2 E3)
- WWP1 (WW domain containing E3 ubiquitin protein ligase 1)

Decreased expression (53):
- ASCL1 (achaete-scute family bHLH transcription factor 1)
- SFRP4 (secreted frizzled related protein 4)
- ABCA1 (ATP binding cassette subfamily A member 1)
- SGCE (sarcoglycan epsilon)
- ARHGDIB (Rho GDP dissociation inhibitor beta)
- RAD21 (RAD21 cohesin complex component)
- RSU1 (Ras suppressor protein 1)
- IL1B (interleukin 1 beta)
- NOX4 (NADPH oxidase 4)
- ETS1 (ETS proto-oncogene 1, transcription factor)
- TMEM176B (transmembrane protein 176B)
- TGFB3 (transforming growth factor beta 3)
- PSRC1 (proline and serine rich coiled-coil 1)
- FHOD3 (formin homology 2 domain containing 3)
- BGN (biglycan)
- WASHC5 (WASH complex subunit 5)
- NES (nestin)
- ADM (adrenomedullin)
- RGCC (regulator of cell cycle)
- RCBTB2 (RCC1 and BTB domain containing protein 2)
- EFEMP1 (EGF-like fibulin extracellular matrix protein 1)
- PBX3 (PBX homeobox 3)
- TSPAN12 (tetraspanin 12)
- ZMIZ1 (zinc finger MIZ-type containing 1)
- RBFOX2 (RNA binding fox-1 homolog 2)
- HSP90B1 (heat shock protein 90 beta family member 1)
- ARMCX1 (armadillo repeat containing X-linked 1)
- RGS5 (regulator of G protein signaling 5)
- SULF1 (sulfatase 1)
- DFFA (DNA fragmentation factor subunit alpha)
- CILP (cartilage intermediate layer protein)
- FXYD6 (FXYD domain containing ion transport regulator 6)
- PLVAP (plasmalemma vesicle associated protein)
- RFNG (RFNG O-fucosylpeptide 3-beta-N-acetylglucosaminyltransferase)
- MEF2C (myocyte enhancer factor 2C)
- PTPRZ1 (protein tyrosine phosphatase receptor type Z1)
- ARMCX2 (armadillo repeat containing X-linked 2)
- SPARCL1 (SPARC like 1)
- COL4A1 (collagen type IV alpha 1 chain)
- JAM3 (junctional adhesion molecule 3)
- OSBPL1A (oxysterol binding protein like 1A)
- TKTL1 (transketolase like 1)
- TAGLN (transgelin)
- PELI1 (pellino E3 ubiquitin protein ligase 1)
- CADM1 (cell adhesion molecule 1)
- WSB1 (WD repeat and SOCS box containing 1)
- CORO1A (coronin 1A)
- CD24 (CD24 molecule)
- WFDC1 (WAP four-disulfide core domain 1)
- SCRN1 (secernin 1)
- C1QB (complement C1q B chain)
- CLEC2B (C-type lectin domain family 2 member B)
- GPM6B (glycoprotein M6B)

Gene set: BRD-K64785675_S1352_VCAP_24.0_h_10.0_um
